Gene set: CRCGN014_HEPG2_24H:J16
Species: Homo sapiens
Database: Harmonizome dataset Carcinogenome Chemical Perturbation Carcinogenicity Signatures
Description: CH-223191 21.0 um perturbation at 24 h in HEPG2 (Carcinogenome)
Set type: small molecule perturbation
Association: gene-small molecule perturbation associations by differential expression of gene following small molecule perturbation
Measurement: gene expression by L1000 assay

Increased expression (22):
- PPARG (peroxisome proliferator activated receptor gamma)
- GPER1 (G protein-coupled estrogen receptor 1)
- AMDHD2 (amidohydrolase domain containing 2)
- CNPY3 (canopy FGF signaling regulator 3)
- XPNPEP1 (X-prolyl aminopeptidase 1)
- CXCL2 (C-X-C motif chemokine ligand 2)
- NOL3 (nucleolar protein 3)
- RFNG (RFNG O-fucosylpeptide 3-beta-N-acetylglucosaminyltransferase)
- NOSIP (nitric oxide synthase interacting protein)
- INPP1 (inositol polyphosphate-1-phosphatase)
- MTHFD2 (methylenetetrahydrofolate dehydrogenase (NADP+ dependent) 2, methenyltetrahydrofolate cyclohydrolase)
- PEX11A (peroxisomal biogenesis factor 11 alpha)
- DDIT4 (DNA damage inducible transcript 4)
- IKZF1 (IKAROS family zinc finger 1)
- MAP7 (microtubule associated protein 7)
- GNAI2 (G protein subunit alpha i2)
- LPAR2 (lysophosphatidic acid receptor 2)
- HLA-DRA (major histocompatibility complex, class II, DR alpha)
- PRR15L (proline rich 15 like)
- CDC45 (cell division cycle 45)
- PLSCR1 (phospholipid scramblase 1)
- CASP2 (caspase 2)

Decreased expression (24):
ST6GALNAC2, TRIB3, CCNB2, ZNF586, RPS4Y1, BUB1B, IARS2, HERPUD1, CNDP2, CDC25B, DNMT1, LDHD, MELK, FHL2, CDK1, BMP4, SLC7A5, PLK1, VAT1, RNF167, NFKBIA, U2AF2, UBE2C, CDC20
